# BRD-K17743125_belinostat_HEPG2_24_h_0.04_um

Organism: Homo sapiens
Source: Harmonizome dataset LINCS L1000 CMAP Signatures of Differentially Expressed Genes for Small Molecules
Set type: small molecule perturbation
Association: gene-small molecule associations by differential expression of gene following small molecule perturbation
Measurement: gene expression by L1000 assay

Increased expression (64):
CYB561 RPL37A CHST15 CXCL8 KRT18 MEGF9 AREG 1060P11.3 SLC22A4 SLC2A3 SNAP25 TM4SF1 GNG11 BST2 LRP10 NEBL CETN2 LIPA ANXA3 S100P HERPUD1 MXRA7 MXI1 CD55 COBL
HLA-DQB1 ISOC1 RPS11 RPL38 TSPYL5 PLLP TGFBR2 VAT1 CCND2 ABCG2 IFI44L SRGN IRF8 TXN HMG20B OAT IGF1R LY6E STK17A IFNGR1 DHDDS RPL27A SPON1 SDF2L1 TACSTD2
LTB FLRT3 BNIP3L OLFM1 KRT19 DUSP6 FOXO4 UCHL1 FIS1 SLC7A11 LYN GPC3 KCTD12 IFI16

Decreased expression (23):
- FRZB (frizzled related protein)
- CRISP3 (cysteine rich secretory protein 3)
- IPO13 (importin 13)
- TUG1 (taurine up-regulated 1)
- CDC25B (cell division cycle 25B)
- UBE2C (ubiquitin conjugating enzyme E2 C)
- NIBAN1 (niban apoptosis regulator 1)
- EFEMP1 (EGF-like fibulin extracellular matrix protein 1)
- FGB (fibrinogen beta chain)
- SELENOP (selenoprotein P)
- IL13RA2 (interleukin 13 receptor subunit alpha 2)
- ADI1 (acireductone dioxygenase 1)
- PCP4 (Purkinje cell protein 4)
- CNR1 (cannabinoid receptor 1)
- SYNCRIP (synaptotagmin binding cytoplasmic RNA interacting protein)
- KRT13 (keratin 13)
- C2CD5 (C2 calcium dependent domain containing 5)
- KCNE4 (potassium voltage-gated channel subfamily E regulatory subunit 4)
- PPIC (peptidylprolyl isomerase C)
- TWIST1 (twist family bHLH transcription factor 1)
- GEM (GTP binding protein overexpressed in skeletal muscle)
- IGFBP5 (insulin like growth factor binding protein 5)
- SUV39H1 (SUV39H1 histone lysine methyltransferase)
